Organism: Homo sapiens
Source: Harmonizome dataset LINCS L1000 CMAP Signatures of Differentially Expressed Genes for Small Molecules
Set type: small molecule perturbation
Association: gene-small molecule associations by differential expression of gene following small molecule perturbation
Measurement: gene expression by L1000 assay

Increased expression (76):
- 1060P11.3
- ABAT (4-aminobutyrate aminotransferase)
- ABCA1 (ATP binding cassette subfamily A member 1)
- ABHD4 (abhydrolase domain containing 4, N-acyl phospholipase B)
- AKR1C1 (aldo-keto reductase family 1 member C1)
- AKR1C2 (aldo-keto reductase family 1 member C2)
- AKR1C3 (aldo-keto reductase family 1 member C3)
- ANPEP (alanyl aminopeptidase, membrane)
- ANXA5 (annexin A5)
- ATF3 (activating transcription factor 3)
- ATP1B1 (ATPase Na+/K+ transporting subunit beta 1)
- ATP2B1 (ATPase plasma membrane Ca2+ transporting 1)
- BASP1 (brain abundant membrane attached signal protein 1)
- BCL3 (BCL3 transcription coactivator)
- BLCAP (BLCAP apoptosis inducing factor)
- BTG2 (BTG anti-proliferation factor 2)
- CDKN1A (cyclin dependent kinase inhibitor 1A)
- CLU (clusterin)
- CPVL (carboxypeptidase vitellogenic like)
- CSNK2A2 (casein kinase 2 alpha 2)
- CST3 (cystatin C)
- CXCL8 (C-X-C motif chemokine ligand 8)
- DDB2 (damage specific DNA binding protein 2)
- DNAJC12 (DnaJ heat shock protein family (Hsp40) member C12)
- DUSP6 (dual specificity phosphatase 6)
- EGR2 (early growth response 2)
- EGR3 (early growth response 3)
- ERAP2 (endoplasmic reticulum aminopeptidase 2)
- FAS (Fas cell surface death receptor)
- FOLR1 (folate receptor alpha)
- FOSB (FosB proto-oncogene, AP-1 transcription factor subunit)
- FOSL1 (FOS like 1, AP-1 transcription factor subunit)
- FUCA1 (alpha-L-fucosidase 1)
- GATA2 (GATA binding protein 2)
- GLIPR1 (GLI pathogenesis related 1)
- GSN (gelsolin)
- GSTZ1 (glutathione S-transferase zeta 1)
- HBEGF (heparin binding EGF like growth factor)
- HOXA10 (homeobox A10)
- HSBP1 (heat shock factor binding protein 1)
- IER3 (immediate early response 3)
- INPP1 (inositol polyphosphate-1-phosphatase)
- INPP4B (inositol polyphosphate-4-phosphatase type II B)
- KLF4 (KLF transcription factor 4)
- KRT17 (keratin 17)
- KRT5 (keratin 5)
- MIR22HG (MIR22 host gene)
- MMP12 (matrix metallopeptidase 12)
- MT1E (metallothionein 1E)
- MT1X (metallothionein 1X)
- NAT1 (N-acetyltransferase 1)
- NBPF10 (NBPF member 10)
- NPY (neuropeptide Y)
- NRIP1 (nuclear receptor interacting protein 1)
- PEX11A (peroxisomal biogenesis factor 11 alpha)
- PHLDA2 (pleckstrin homology like domain family A member 2)
- PLAT (plasminogen activator, tissue type)
- PLOD2 (procollagen-lysine,2-oxoglutarate 5-dioxygenase 2)
- PTGDS (prostaglandin D2 synthase)
- RAB11FIP1 (RAB11 family interacting protein 1)
- RARRES1 (retinoic acid receptor responder 1)
- RELB (RELB proto-oncogene, NF-kB subunit)
- RND3 (Rho family GTPase 3)
- RPS27L (ribosomal protein S27 like)
- S100A2 (S100 calcium binding protein A2)
- SCPEP1 (serine carboxypeptidase 1)
- SFN (stratifin)
- SLC30A1 (solute carrier family 30 member 1)
- SLC44A4 (solute carrier family 44 member 4)
- SNHG32 (small nucleolar RNA host gene 32)
- TIGAR (TP53 induced glycolysis regulatory phosphatase)
- TMPRSS2 (transmembrane serine protease 2)
- TNFRSF10B (TNF receptor superfamily member 10b)
- TNPO1 (transportin 1)
- TRIAP1 (TP53 regulated inhibitor of apoptosis 1)
- ZMAT3 (zinc finger matrin-type 3)

Decreased expression (60):
AARS1, AMDHD2, ANGPT2, CCNE2, CD200, CD24, CDKN1B, CEBPA, CRABP1, CRIP1, CRISP3, DHCR7, DMBT1, EPB41L3, FABP7, FGFR2, FOXM1, GPRC5B, GRWD1, GUSBP11, H2BC8, HMGCS1, HMMR, IGKC, IGKV1-5,
IGL, IGLL3P, JCHAIN, KIF20A, LPCAT1, MRPL12, MRPL15, MTRR, MZB1, NCAPG, NME4, NXN, ORC1, PEG10, PIK3CA, PLAAT3, PLCXD1, PLK1, POU2AF1, PRODH, RGCC, RRM2, SCGB1D2, SDC1, SDF2L1,
SLC11A2, SLC29A1, SORL1, ST6GAL1, TLCD3A, TNFRSF17, UBE2C, UBE2J1, VCAM1, VGLL1

Gene set: BRD-K56334280_S1367_HEPG2_6.0_h_10.0_um
